Organism: Homo sapiens
Source: Harmonizome dataset LINCS L1000 CMAP Signatures of Differentially Expressed Genes for Small Molecules
Set type: small molecule perturbation
Association: gene-small molecule associations by differential expression of gene following small molecule perturbation
Measurement: gene expression by L1000 assay

Increased expression (89):
- CTSA (cathepsin A)
- RAP1GAP (RAP1 GTPase activating protein)
- COX7A1 (cytochrome c oxidase subunit 7A1)
- FABP4 (fatty acid binding protein 4)
- NPC1 (NPC intracellular cholesterol transporter 1)
- ITGB5 (integrin subunit beta 5)
- OPTN (optineurin)
- FNBP1L (formin binding protein 1 like)
- PHYH (phytanoyl-CoA 2-hydroxylase)
- DAB2 (DAB adaptor protein 2)
- FTH1 (ferritin heavy chain 1)
- ATP9A (ATPase phospholipid transporting 9A)
- SPOCK1 (SPARC (osteonectin), cwcv and kazal like domains proteoglycan 1)
- SOX9 (SRY-box transcription factor 9)
- BEX1 (brain expressed X-linked 1)
- SH3YL1 (SH3 and SYLF domain containing 1)
- TPPP3 (tubulin polymerization promoting protein family member 3)
- METRN (meteorin, glial cell differentiation regulator)
- MXI1 (MAX interactor 1, dimerization protein)
- CTSL (cathepsin L)
- SAT1 (spermidine/spermine N1-acetyltransferase 1)
- DUSP6 (dual specificity phosphatase 6)
- FAM50A (family with sequence similarity 50 member A)
- RPS4Y1 (ribosomal protein S4 Y-linked 1)
- MTMR11 (myotubularin related protein 11)
- DUSP4 (dual specificity phosphatase 4)
- PLK2 (polo like kinase 2)
- AMIGO2 (adhesion molecule with Ig like domain 2)
- MBNL2 (muscleblind like splicing regulator 2)
- RPS27L (ribosomal protein S27 like)
- GSN (gelsolin)
- CDKN1C (cyclin dependent kinase inhibitor 1C)
- PHLDA1 (pleckstrin homology like domain family A member 1)
- BIN1 (bridging integrator 1)
- ANXA4 (annexin A4)
- TCN1 (transcobalamin 1)
- MAFF (MAF bZIP transcription factor F)
- PLPP2 (phospholipid phosphatase 2)
- MACROD1 (mono-ADP ribosylhydrolase 1)
- LAMA3 (laminin subunit alpha 3)
- SORBS3 (sorbin and SH3 domain containing 3)
- IGBP1 (immunoglobulin binding protein 1)
- DNAJB2 (DnaJ heat shock protein family (Hsp40) member B2)
- TESC (tescalcin)
- DCLK1 (doublecortin like kinase 1)
- ABCG1 (ATP binding cassette subfamily G member 1)
- ABCC3 (ATP binding cassette subfamily C member 3)
- DRAM1 (DNA damage regulated autophagy modulator 1)
- LGALS3BP (galectin 3 binding protein)
- SRPX (sushi repeat containing protein X-linked)
- GALNT11 (polypeptide N-acetylgalactosaminyltransferase 11)
- PLAAT3 (phospholipase A and acyltransferase 3)
- 1060P11.3
- PPFIBP2 (PPFIB scaffold protein 2)
- ANXA3 (annexin A3)
- DUSP1 (dual specificity phosphatase 1)
- ARHGAP29 (Rho GTPase activating protein 29)
- CTSB (cathepsin B)
- MVP (major vault protein)
- MUC5AC (mucin 5AC, oligomeric mucus/gel-forming)
- ALDH3B1 (aldehyde dehydrogenase 3 family member B1)
- POLD4 (DNA polymerase delta 4, accessory subunit)
- TM4SF4 (transmembrane 4 L six family member 4)
- NPDC1 (neural proliferation, differentiation and control 1)
- CD55 (CD55 molecule (Cromer blood group))
- MGLL (monoglyceride lipase)
- IDS (iduronate 2-sulfatase)
- ASAP2 (ArfGAP with SH3 domain, ankyrin repeat and PH domain 2)
- ASPH (aspartate beta-hydroxylase)
- SECISBP2L (SECIS binding protein 2 like)
- SMAD3 (SMAD family member 3)
- CRIP1 (cysteine rich protein 1)
- SYT1 (synaptotagmin 1)
- KLHL24 (kelch like family member 24)
- FOS (Fos proto-oncogene, AP-1 transcription factor subunit)
- SQSTM1 (sequestosome 1)
- TM4SF1 (transmembrane 4 L six family member 1)
- BEX4 (brain expressed X-linked 4)
- LXN (latexin)
- IRS2 (insulin receptor substrate 2)
- FOLR1 (folate receptor alpha)
- TSC22D1 (TSC22 domain family member 1)
- RAB4A (RAB4A, member RAS oncogene family)
- ABCA1 (ATP binding cassette subfamily A member 1)
- AHR (aryl hydrocarbon receptor)
- EFNA1 (ephrin A1)
- P2RX4 (purinergic receptor P2X 4)
- TSPAN1 (tetraspanin 1)
- MYRF (myelin regulatory factor)

Decreased expression (107):
- HPGD (15-hydroxyprostaglandin dehydrogenase)
- HMGB3 (high mobility group box 3)
- SUB1 (SUB1 regulator of transcription)
- HMGB2 (high mobility group box 2)
- IGFBP5 (insulin like growth factor binding protein 5)
- SUV39H1 (SUV39H1 histone lysine methyltransferase)
- ZW10 (zw10 kinetochore protein)
- HPRT1 (hypoxanthine phosphoribosyltransferase 1)
- EBP (EBP cholestenol delta-isomerase)
- CDC25A (cell division cycle 25A)
- OLFM4 (olfactomedin 4)
- MYBL2 (MYB proto-oncogene like 2)
- CKS1B (CDC28 protein kinase regulatory subunit 1B)
- ASF1A (anti-silencing function 1A histone chaperone)
- COL3A1 (collagen type III alpha 1 chain)
- PCDH9 (protocadherin 9)
- CPE (carboxypeptidase E)
- DTL (denticleless E3 ubiquitin protein ligase adapter)
- RRM2 (ribonucleotide reductase regulatory subunit M2)
- CDC20 (cell division cycle 20)
- H2AX (H2A.X variant histone)
- PCP4 (Purkinje cell protein 4)
- JCHAIN (joining chain of multimeric IgA and IgM)
- LMNB1 (lamin B1)
- SPC25 (SPC25 component of NDC80 kinetochore complex)
- GINS2 (GINS complex subunit 2)
- MARS1 (methionyl-tRNA synthetase 1)
- CYCS (cytochrome c, somatic)
- FOXM1 (forkhead box M1)
- HMGCS1 (3-hydroxy-3-methylglutaryl-CoA synthase 1)
- DHCR7 (7-dehydrocholesterol reductase)
- CEP55 (centrosomal protein 55)
- DBF4 (DBF4-CDC7 kinase regulatory subunit)
- ITGA4 (integrin subunit alpha 4)
- RFC3 (replication factor C subunit 3)
- XIST (X inactive specific transcript)
- MCM6 (minichromosome maintenance complex component 6)
- NEK2 (NIMA related kinase 2)
- PBK (PDZ binding kinase)
- CEACAM7 (CEA cell adhesion molecule 7)
- MCM10 (minichromosome maintenance 10 replication initiation factor)
- SLC39A8 (solute carrier family 39 member 8)
- CAV1 (caveolin 1)
- TK1 (thymidine kinase 1)
- DLGAP5 (DLG associated protein 5)
- HLA-DQA1 (major histocompatibility complex, class II, DQ alpha 1)
- MYBL1 (MYB proto-oncogene like 1)
- IDO1 (indoleamine 2,3-dioxygenase 1)
- PTTG1 (PTTG1 regulator of sister chromatid separation, securin)
- AURKA (aurora kinase A)
- ACAT2 (acetyl-CoA acetyltransferase 2)
- OIP5 (Opa interacting protein 5)
- AMD1 (adenosylmethionine decarboxylase 1)
- TACC3 (transforming acidic coiled-coil containing protein 3)
- PPP2R5E (protein phosphatase 2 regulatory subunit B'epsilon)
- SLC7A5 (solute carrier family 7 member 5)
- IGKV4-1 (immunoglobulin kappa variable 4-1)
- CCNA2 (cyclin A2)
- PEG10 (paternally expressed 10)
- LMNB2 (lamin B2)
- IGL (immunoglobulin lambda locus)
- CDC6 (cell division cycle 6)
- SLC15A2 (solute carrier family 15 member 2)
- BUB1 (BUB1 mitotic checkpoint serine/threonine kinase)
- PHGDH (phosphoglycerate dehydrogenase)
- MCM5 (minichromosome maintenance complex component 5)
- CD320 (CD320 molecule)
- VRK1 (VRK serine/threonine kinase 1)
- EDNRB (endothelin receptor type B)
- KPNA2 (karyopherin subunit alpha 2)
- PGAM1 (phosphoglycerate mutase 1)
- CDK1 (cyclin dependent kinase 1)
- CHEK2 (checkpoint kinase 2)
- RFC2 (replication factor C subunit 2)
- TOR3A (torsin family 3 member A)
- KRT6A (keratin 6A)
- FABP1 (fatty acid binding protein 1)
- LIG1 (DNA ligase 1)
- LBR (lamin B receptor)
- PRC1 (protein regulator of cytokinesis 1)
- TMPO (thymopoietin)
- TDO2 (tryptophan 2,3-dioxygenase)
- NDC80 (NDC80 kinetochore complex component)
- RAD23B (RAD23 nucleotide excision repair protein B)
- SKP2 (S-phase kinase associated protein 2)
- TRBC1 (T cell receptor beta constant 1)
- UGT2B17 (UDP glucuronosyltransferase family 2 member B17)
- LEF1 (lymphoid enhancer binding factor 1)
- TMEM97 (transmembrane protein 97)
- ANP32E (acidic nuclear phosphoprotein 32 family member E)
- HSD17B6 (hydroxysteroid 17-beta dehydrogenase 6)
- CCND2 (cyclin D2)
- ASNS (asparagine synthetase (glutamine-hydrolyzing))
- NEMP1 (nuclear envelope integral membrane protein 1)
- CDCA8 (cell division cycle associated 8)
- NUCKS1 (nuclear casein kinase and cyclin dependent kinase substrate 1)
- TRIP13 (thyroid hormone receptor interactor 13)
- CSTA (cystatin A)
- GINS1 (GINS complex subunit 1)
- UBE2S (ubiquitin conjugating enzyme E2 S)
- BIRC5 (baculoviral IAP repeat containing 5)
- MCM4 (minichromosome maintenance complex component 4)
- ROBO1 (roundabout guidance receptor 1)
- IGHM (immunoglobulin heavy constant mu)
- MAL (mal, T cell differentiation protein (MAL blood group))
- CDKN3 (cyclin dependent kinase inhibitor 3)
- CASP1 (caspase 1)

Gene set: BRD-A45498368_WYE-125132_HT29_24_h_10_um
